# Enoxacin-750 mg/kg in Corn Oil-Rat-Liver-1d

Organism: Rattus norvegicus
Source: Enrichr library DrugMatrix
Set type: genes differentially expressed in rat or human cells and tissues after a compound
Resource: https://ntp.niehs.nih.gov/drugmatrix/

Up-regulated or higher (305):
Rarres2, Scp2, Csrp1, Macrod1, Ilk, Tram1, Gc, Tm9sf2, Spp2, Washc3, Ankrd13c, Ninj1, Cpn1, Fasn, Nedd4, Hsbp1, Rdh11, Serpina3c, Sec11a, Vrk3, Avpr1a, Mrpl53, Nnt, Rps20, Vtn,
Gjb1, C3, Pgap6, Selenop, Cpb2, Pdia3, Hnrnpm, Hspb8, Optn, Hrg, Emc3, Acly, Tarbp2, Fetub, Nme2, Myd88, Sec23b, Cyp1a2, Slc19a2, Zfyve21, Pck1, Aadac, Rbm8a, RGD1565157, Hadh,
Vmp1, Plg, Acadl, Rps8, Rab38, Kdelr1, Fcgrt, Rbm25l1, Upb1, Rpl23, Pon1, Dusp11, Ldlr, Asgr1, Tmed2, Gne, Tmem9b, Mrpl15, Sult1b1, Nme3, Ftcd, Dnajc12, Hypk, Snrpel1, Sub1,
Pacc1, Rps10, Serpina10, Cept1, C1qa, Glul, Kynu, Tusc3, Pdia4, Lyve1, Arf5, Snx5, Acads, Rnf130, Sec63, Rnd2, Sult2a1, Dhtkd1, Spcs3, Acp2, LOC302085, Txn1, Tsc22d1, Agxt2, Pkdcc,
Hspa8, Acss2, Mst1, Sod1, Otc, Cd302, Fam98a, Rsl1d1, Dab2ip, F10, Cyp2c22, Fmc1, Tacr1, Mtarc2, Uqcrh, Ufsp2, Wfdc2, Bzw1, Plbd2, Apoe, Amacr, Txndc12, Dio1, Icam1, Atp6ap2,
Wdr13, St3gal6, Cib2, Pnrc1, Cuta, Tspan12, Cd14, Atp5mf, Oaf, Dmgdh, Golga7, Itih4, Tob2, As3mt, Nr1h4, Cdc50a, Tln1, Stbd1, Atp6v1h, Srek1ip1, Pcyt2, Herpud1, Furin, Rnls, Ppp2r5e,
Abcb11, Tmed7, Psmd4, Mxd4, Pah, Ldhal1, Trap1, Nr0b2, Lcat, Copa, Mvk, Myh9, Atp5pb, Mbl1, Mrpl11, Cpq, Ndufa3, Luc7l2, Cdip1, Psmb7, Stradb, RGD1565889, Gchfr, P4hb, Stard10,
Gck, Derl1, Aox1, Mtch2, Creld2, Wbp1l, Sc5d, Acox2, Gsap, Fndc3a, Dph3, Msmo1, Cyp7a1, Nit2, Cisd1, Sdc2, Stap2, Dgat2, Shfl, Plpp5, Ndufb10, Ccdc126, Ndufb7, Nedd8, Fads1,
Fahd2a, Papolb, SULT1C1, Cope, Sult1e1, Vdac3, Stag1, Gsr, Yipf5, C5h1orf210, Apoa2, Tmem256, Secisbp2l, Tmed9, Ndufb11, Dnajc15, Pbld1, Gtf2h5, Kdelr2, Acox3, Cdo1, Prxl2b, Fmo1, Apoa5, Pdk2,
Fabp7, HSD3B, Fam111a, Psmb3, Xirp1, Timm8a1, Mrpl18, Mpnd, Akr1c14, Reln, Depp1, Comt, Dpyd, Orm1, Adtrp, Fth1, Snrnp25, Col18a1, Nrep, Jtb, Cfi, Stac3, Fem1b, Bmp1, Stt3b,
Sec11c, Eif3h, Sdf2l1, Uox, Lamtor4, Ei24, Raly, Pon2, Spop, Serpina11, Ostf1, Lamtor2, Fam162a, Pnp, Park7, Eci3, Cyp8b1, Hmgcr, Insig2, C4bpa, Tln2, Uqcrc2, Rnase4, Rfc1, Slc37a4,
Wsb2, Fbxw5, Ang, Zfp354a, Akr1c3, Psma4, Nsdhl, C1s, Lypla1, Cideb, Pigr, Havcr1, Apcs, Sparc, Crem, Tat, Tprg1l, Rps19, Hp, Shmt2, Sigmar1, C5h1orf50, Osbpl9, Nt5e, Srd5a1,
Manf, Atp5po, Sccpdh, Hao2, Ndufa5

Down-regulated or lower (295):
Fcna, C9, Slc10a1, Acy1, Puf60, Slc22a18, Mrps12, Yipf1, Hal, Oas1k, Inhbe, Cd63, Hmgcs1, Nfe2l2, Fabp1, Pnpla2, Canx, Adra2b, Lman1, Rpl10, Abi1, Slc39a4, Zfp36l1, Cyp3a18, Fbxo9,
Ugt2b15, Pts, Tfam, Urah, Mrps5, Papss1, Gda, Rnf19a, Haao, Slc3a2, Baat, Atp5mc1, Tmem14c, Timm13, Mpc1, Coa5, Slco2b1, Reep6, Septin9, Tyrobp, Acsl4, Ppa1, Cd8b, Ubl3, Banf1,
Cd74, Creg1, Slc25a30, Srsf5, Ephx2, Cyp51, Acadvl, Pecr, C5l1, Psmd13, Hspe1, Rps15, Itih3, Acox1, Mgat3, Cpt1a, Nme1, Cyp3a23-3a1, Ibsp, Proc, Cdh1, Adhfe1, Rnf10, Bpnt1, Psma1,
Tmem176a, Ahcy, Mmp2, Rpl12, Pabir1, Kcna2, Mrpl16, RGD1564906, Serpina3m, Timm10, Popdc2, Bsg, Cdk1, Faap24, Isca2, Ppp4r3a, Glod5, Osgin1, Emc10, Tmem134, CES5, Cavin3, Acaa1b, Prpsap2, Cth,
Tubb5, Pgk1, Lrp1, Tnf, Fbxo7, Rpl29, Atp5f1c, Sypl1, Cmbl, Eef1b2, Tars1, Dusp2, Psme2, Mtarc1, Tpsb2, Txnip, Psmc2, Dapk1, Ttn, Bach1, Nsun2, Ca3, Esd, Phb2, Vps51,
Tbca, Dhrs1, Scn4a, Rpl32, Plpp2, Taldo1, Rpsa, Apoc1, Atp5mc3, Tmem50a, Rpl39, Ier2, Dst, Wdr83os, Chst10, Azgp1, Hmga2, Sec22b, Sars1, RT1-Da, Cops9, Cycs, Adh1c, Actl6a, Ehhadh,
Cisd3, Aldh6a1, Ctsf, Gbe1, Fads2, Rps17, Xylb, Rbis, Ccl6, Mag, Pxmp2, LOC100125365, Spc24, Rpl6, Tmem150a, Hsd17b2, Serpini2, Farsb, Alad, Gstt3, Id3, Map2k5, Atp6v1c1, Sds, Gclc,
Psmd2, Stmn1, Sdhb, Anapc11, Dpys, Rmnd5a, Akr7a3, Tubb4b, Serpina3n, Gars1, Atp5mc2, Rps3a, Acadm, Cmpk1, Lage3, Psmc4, Ephx1, Psmb4, Prph, Atp6v0b, Pxmp4, Tuba1b, Bckdhb, Foxa3, Bkgd,
Marchf6, Ncln, Eif5, Sert1, Snw1, Aif1, Ybx1, Tmem53, Eef2, Rbp1, Larp4b, Abcb6, Abhd14b, Ebpl, Rack1, Psmd11, RGD1561181, Cyp2c11, Suclg1, Tmt1a, C1qbp, Eif4a1, Ammecr1l, Pttg1ip, Adora3,
Babam2, Smad5, Pcbp1, Katnbl1, Hsd17b6, Cpt2, Srsf11, Cyp2c6, Prdx1, Tst, Glyatl2, Tsku, Tmem205, Mdh2, Insyn1, Mat1a, Gsta2, Clcn1, Nptxr, Dusp3, Sar1b, Acaa2, LOC120102456, Msrb1, Hadhb,
Anpep, UGT1A6, Ces1c, Pgam1, Acsl1, Gstm1, Plpp3, Hacl1, Rpl10a, Sumo3, Abtb2, Rps6, C18h18orf32, Apoa1, Ldha, Sephs2, Cyp2e1, Prelid1, Gnmt, Pgrmc1, Mrps25, Serpind1, Cbs, Mrpl10, Grhpr,
Slc25a20, Slpi, Gk, Akr1a1, Sult1a1, Erp29, Sf3b2, Zfhx4, Slc38a3, Vdac2, Pklr, Nlgn2, Capn15, Alb, Cnppd1, G0s2, Emc6, Tcea3, Rrp7a, Fyttd1
